# CRCGN014_HEPG2_3H:B03

Organism: Homo sapiens
Source: Harmonizome dataset Carcinogenome Chemical Perturbation Carcinogenicity Signatures
Set type: small molecule perturbation
Association: gene-small molecule perturbation associations by differential expression of gene following small molecule perturbation
Measurement: gene expression by L1000 assay

UnTrt perturbation at 3 h in HEPG2 (Carcinogenome)

Increased expression (30):
- CYCS (cytochrome c, somatic)
- CLPX (caseinolytic mitochondrial matrix peptidase chaperone subunit X)
- CBR3 (carbonyl reductase 3)
- CASP2 (caspase 2)
- GPATCH8 (G-patch domain containing 8)
- INPP4B (inositol polyphosphate-4-phosphatase type II B)
- PAF1 (PAF1 component of Paf1/RNA polymerase II complex)
- POLE2 (DNA polymerase epsilon 2, accessory subunit)
- NOSIP (nitric oxide synthase interacting protein)
- HLA-DRA (major histocompatibility complex, class II, DR alpha)
- CHN1 (chimerin 1)
- MEST (mesoderm specific transcript)
- DDX10 (DEAD-box helicase 10)
- KIF20A (kinesin family member 20A)
- MAMLD1 (mastermind like domain containing 1)
- TGFBR2 (transforming growth factor beta receptor 2)
- DHDDS (dehydrodolichyl diphosphate synthase subunit)
- NUDT9 (nudix hydrolase 9)
- TOP2B (DNA topoisomerase II beta)
- SMARCD3 (SWI/SNF related BAF chromatin remodeling complex subunit D3)
- RBKS (ribokinase)
- ATP11B (ATPase phospholipid transporting 11B (putative))
- CTNNAL1 (catenin alpha like 1)
- ABCC5 (ATP binding cassette subfamily C member 5)
- KIF14 (kinesin family member 14)
- PCDHB11 (protocadherin beta 11)
- FMOD (fibromodulin)
- AP5M1 (adaptor related protein complex 5 subunit mu 1)
- KIF1B (kinesin family member 1B)
- SMU1 (SMU1 DNA replication regulator and spliceosomal factor)

Decreased expression (28):
IARS2, ZNF586, CCDC86, DERA, GOLT1B, SLC35F2, GNAS, MAPK13, TUBB6, CCNB2, SNX11, C2CD5, MAP4K4, DHRS7, ITFG1, SLC7A5, CMAS, CTSD, FGFR4, RECQL, DRAP1, IL23A, ITGB1BP1, CD320, SIGIRR,
PFN1, ZNF354A, GPSM3
